AC-98-QW77_0.1uM
Homo sapiens, Harmonizome dataset NIBR DRUG-seq U2OS MoA Box Gene Expression Profiles

Dose=0.1uM, CGC-11047 free base (Novartis, 6475492)

Link: https://pubchem.ncbi.nlm.nih.gov/compound/6475492
Set type: drug perturbation
Association: gene-drug perturbation associations by differential expression of gene following drug perturbation
Measurement: gene expression by RNA-seq

Increased expression (48):
TIMM8B, RPL37A, PPP1CA, MTHFD1, MYL6, MYL2, RPS28, LSM7, EEF1A2, CCT7, TUFM, MRPS21, SPIDR, HSPB1, MFAP2, SRMS, MFSD2B, CAVIN1, GNA11, PLOD1, KRT18, DOK7, SNRPB, ACTN4, ATOX1,
EIF5AL1, LGALS3BP, SNRPD2, IMPDH2, NINJ1, GTF2F1, UBE2C, NUDT1, PLEC, KEAP1, CLU, TRAP1, SERPINH1, INTS5, SQSTM1, CLPTM1, SLC52A2, APEH, NPW, KRT17, PPDPF, UBA1, AXL

Decreased expression (130):
SDHD, B2M, HIF1A, RPS4X, AVEN, SLC25A5, TOMM7, PMVK, RPS20, ATP6V1A, RPS27A, VDAC2, CMPK1, ZKSCAN2, ZSCAN29, RPL7, ASDURF, RPL12, SYNGAP1, ATPAF1, TPT1, RPS23, PTBP3, USP21, GRSF1,
LDHD, FUZ, EIF3L, EIF4G2, MOGAT2, MAEA, MCM3, ARHGAP17, SMIM20, RHOBTB3, SRP14, VBP1, PURB, MED6, KCNJ3, RPS8, GTSF1, RPL11, MAPK3, PRKD3, LCMT2, ZNF451, CCT6A, TMEM230, RDX,
TPM1, GABARAP, TIA1, ITGAV, RPS6, RPS3A, MAD2L1, TPBG, ZNF875, RAB8B, MUSK, COX14, COA3, MAGEA6, DHRS7, CA12, HERC6, TAF4, SELENOF, HUNK, UTP20, SYT17, RAB1A, HSPA8, SNRPC,
ALDH9A1, JPT1, MCU, DDX42, NHSL2, BEST1, PTAR1, SMC5, GHITM, MRPL57, CAP1, BBS7, SMAD5, PCLAF, RPS12, ACO2, SCCPDH, SRSF6, PAGE2B, DYNLL1, TARDBP, SUN3, RPS13, PABPC4, RPL9,
ZNF90, BIRC5, DEK, SDHAF3, RPS17, MDP1, ERH, BAZ1B, RPL22, RAB5IF, CDK1, METTL2A, BET1, NPTXR, ZFYVE26, PPT1, PPP4R3A, BUB1, ID3, DBF4, PANX1, YRDC, IFT27, TTC3, UQCRFS1,
NGLY1, C6orf62, ARMC1, LDHA, DHRS13
